# Cell-essential genes in AM-38

Organism: Homo sapiens
Source: BioGRID ORCS
Library: Human CRISPR Library v.1.1 (CRISPRn, knockout, Cas9)
Format: Pool, negative selection
Genes scored: 17995
Analysis: BAGEL
Hit criterion: Score.1 (Bayes Factor) > 0.0
Study: Behan FM (2019), PMID 30971826

Genes with a Scaled Bayesian Factor (BF) greater than 0 were identified as fitness genes (hits) for this cell line in this CRISPR screen. The modified BAGEL analysis computed gene-level BFs by the sgRNAs by averaging them instead of summing them. A 5% FDR threshold was used.

Hits (1551):
SNRPG NPIPA5 RPS27A EIF1 UBA52 RPS11 RPL15 CDC45 CSE1L SRP54 PHF5A IMP3 POLR1F RPL18A PSMA6 TMA7 CNOT3 GINS1 RPL13 SNRPD3 PRELID1 RPS29 RPS16 RPL21 CDK1
MFAP1 HNRNPK RSL24D1 RPL17 DTL EIF4A3 HSPA9 RPS8 RPL19 HMGCS1 SUPT16H RPA3 SNRPA1 SUPT5H RPL8 PSMA3 RPL27A PSMB2 RPL37A SNU13 RANGAP1 EIF3B SNRPE RPS23 PRPF38A
KIF11 RPS15A THOC2 SF3B6 SNRPF TCP1 SF1 POLR2A POLR2H PSMA1 PRELID3B RPL7 CDC16 RPL32 RBM39 RPS7 AK4 CDC27 RPS4X RPS5 RPL7L1 DHDDS SF3B5 PSMD11 COPB2
BCL2L2-PABPN1 UBL5 RPS28 RPS15 RPS14 RPL5 RPL34 RGPD6 RAN FAM86B1 RPL23A RPLP1 EPRS1 POLD1 VCP CHMP4B RPL31 ATP2A2 SNRNP200 PRMT5 LCE1E TICRR SART3 RPS21 CDT1
ACTL6A BCL2L1 TERF1 MED11 COPB1 EIF4E PUF60 ACTR10 SRSF3 PSMD2 RPL36 NSF PMPCB RPA1 RPL11 SMU1 SPC24 MAK16 XAB2 RPS18 DDX56 TRNT1 RPL3 CHMP2A WDR43
RPS20 RRM1 COPS5 ANAPC10 RPAP1 DHX37 RPS12 RPA2 PRPF31 GTPBP4 DDX54 RPL30 PSMB4 POLR2B ATP6V1A POLR2F CPSF3 EIF1AX RPL12 LSM2 AURKB RHEB BYSL CCT3 EIF3A
DBR1 NARS1 CTDP1 TRAPPC3 INTS11 CDC7 SNRPD1 VMP1 CCNK VPS25 PSMC2 YJU2 HEATR1 SRP19 NUTF2 RUVBL2 SF3A3 HNRNPL ESPL1 METAP1 MPHOSPH10 NPLOC4 TRMT112 LUC7L3 RPL26
ATP6V0C RPL6 PSMB6 ALG11 RPF2 PHAX PSMB3 RRN3 MCM2 H2BC3 NUP88 PSMC1 SOD1 IK SRRT PSMB5 TTC1 TOP1 RPL35A VPS28 SRSF7 WDR73 SEC62 BRAT1 CCT8
PLK1 KIF23 DYNC1I2 QARS1 AQR PSMA2 PLGLB2 SNRPB ABCE1 ABCB7 MED6 SMC4 CHMP6 NCBP1 HNRNPC NSA2 UBE2I NAPG TSR2 EIF3D HARS1 TRA2B HAUS7 CRNKL1 ISCU
CDC37 RPS19 TRAPPC8 DUT GINS4 MDN1 RBM17 CKAP5 USP37 H2BC15 NAPA PSMC3 POLR3A HAUS1 LSM7 GTF2B CDC23 NUS1 PSMC4 SF3B3 RPS3 MED31 RPL10A TUBB PSMA7
SS18L2 PGAM4 NUP133 CHAF1B MCM7 MARS1 PSMA5 CHEK1 IGBP1 DDX47 PHB1 TONSL TARS1 USP39 SFPQ MMS22L ARCN1 SRSF2 PSMC5 EIF3F SF3A1 YARS1 PHB2 SARS1 RPL14
PSMC6 EEF2 INTS9 KPNB1 KARS1 PPIL2 WDR77 HSPA8 CIAO3 POLR2C CCT6A GTF2E2 AARS1 NUP85 CTCF SMC3 CDK11A NAA50 TXNL4A COPA KAT8 RFC3 EFTUD2 LSM3 RPSA
ORC6 SIN3A POMP SF3B4 NOL6 SEC61A1 RRS1 RPS9 CDC5L FAM50A TUBGCP3 PSMB7 RPL18 NFS1 SRSF11 MYC POLR3B NUP93 SLU7 ANAPC4 RPL4 PABPN1 KRTAP4-11 RBBP8 UFD1
FBXO5 LSM4 RPL36A ARIH1 WEE1 U2AF2 EIF2B2 RFC4 RPL23 MED28 JUN LARS1 CDC6 RSL1D1 TUBA1B GNL3 SNRPD2 DHX8 EAPP COPS6 LAS1L EIF4G1 SPC25 ARF4 EIF2B4
RPL35 SCAP UROD GARS1 FARSB RPP38 HMHB1 HAUS3 NCBP2 SEM1 SNW1 GPN2 VARS1 TRAPPC11 COPE YAP1 PRPF19 LRR1 PSMD3 PRC1 PRPF8 INTS2 NOP56 GGPS1 CDK4
TBL3 COPS2 ANKLE2 EIF2S3 NRDE2 NOP16 NUDT21 CHERP MED20 MED14 CDK2 RPS13 RFC5 CCT7 TSG101 PAFAH1B1 PRPF38B SENP6 RPL22 H2BC7 GINS2 BUB3 RBM25 KRTAP5-10 UBTF
POLR2L SRSF1 VIRMA TBC1D3F ANAPC1 NOL9 SPOUT1 RIOK1 ATR EIF2B5 PRAMEF6 DDX18 PRIM1 CARS1 MRPL34 CDC20 AAMP AKIRIN2 WDR70 RHOQ AHCTF1 RABL2A COPZ1 WDR75 TRAPPC2
RTF2 HAUS4 NEDD8 SF3A2 RPS24 POLE SBDS DAD1 LSM5 PSMD12 MAX CDK9 MED27 NAT10 ATP6V1C1 SYS1 CDC73 RPS6 INTS8 SPDL1 POLD3 U2SURP PAM16 UTP15 ALG1L1P
GPN1 POLR2G DHX15 LYRM4 TOPBP1 KBTBD3 RPAIN TRRAP POLR2E EXOSC9 POLR3K TOP2A SNRNP70 RACK1 MTBP EIF3I POLR1C ATP5PF DHX9 LONP1 PYROXD1 SMC1A DEXI KANSL2 RABGGTB
CRCP TLK2 H2AC16 SKIC8 CCNA2 MCM5 XRCC6 H2BC9 POP5 ERH ANAPC5 DDX27 CWC22 ATP6V0D1 PRPF6 RAE1 CDC123 KRTAP5-6 U2AF1 BRIX1 STX18 USPL1 RPL24 YBX1 RNF113A
CCND1 PWP2 PRKRA CSTF3 KIF20A SAP18 NCAPG SRBD1 RAD17 CAPZB SPCS2 URB1 NOL10 PKMYT1 PRAMEF5 POLR2I NVL HCFC1 PTPN23 KIN RTF1 MZT1 ATP6V1B2 SPCS3 RBBP4
WDR12 PYURF MPHOSPH8 MYH9 NSL1 EEF1A1 DSTN H2BC11 EIF2S2 DARS1 RPS2 VPS37A POLR3E DHX16 BUD23 BANF1 GTF2E1 KIF4A NOP58 PSMD1 FAU GBF1 RPL7A ISY1 NUDCD3
NOL11 DMAP1 URI1 FCGR1BP TRIM73 NOP14 MED22 NOC2L TBCB EIF4A1 CD86 LSG1 ANAPC2 SDE2 IPO11 ESS2 PSMD6 NUP205 PPIE MCM3AP TPX2 TPT1 XRCC5 DYNC1H1 NUDC
SKA1 MAD2L1 CENPE TUT1 PNN NMD3 TMED10 PDCD11 ZNF335 H2AC14 PSMD14 BAZ1B CDCA8 CHMP7 CSNK1A1 PCYT1A YRDC COPG1 PISD RCL1 RBX1 HYPK SUPT6H DDB1 INCENP
SNAPC5 RBM22 RBMXL1 MIS12 PDCD7 SLC7A6OS NUP107 CENPW RAD21 UPF1 TUBA1C RPLP0 UTP11 NUF2 HMGCR POLR2K RPLP2 PLK4 HINFP TMEM183A DDX51 ATP5F1A INTS6 DDOST BCLAF1
CCT5 PRMT1 RRM2 TUBGCP2 CTR9 TRIM49D1 RIOK2 TUBGCP5 DKC1 HAUS5 FCF1 BRF1 CENPM PRPF4 DYNLRB1 PELO SSRP1 GRPEL1 RBBP7 UTP20 EEF1B2 RBBP6 PSMA4 RRP15 FDX2
NCAPG2 IFITM3 BNIP1 H2AC15 ORC1 TIMM23 EBNA1BP2 CLSPN ARL2 RINT1 RPP25L SGO1 MED9 CENPN EXOSC7 TAF7 CDK6 NCAPH2 MCM4 MEPCE SEC61G TRAPPC13 RAD1 HNRNPU PAF1
CLP1 POLR3F ZFP36L1 COPS8 H2BC4 EIF3E RUVBL1 RFC2 RACGAP1 NKAP NDC80 NEDD1 CNOT7 INTS7 KIF18A NXF2 CTDNEP1 RNGTT MED7 SUPT4H1 SMNDC1 FSAF1 SMARCE1 SMC2 WDR36
MTRF1 MYBBP1A CCT2 GINS3 NGDN SAP30BP POLR1H PPWD1 ZNF830 DCTN4 BIRC5 TTI1 UBA2 RPL13A ZNG1A DNAJC8 IGLON5 CACTIN EIF3M UBB ALDOA WDR55 POLD2 VDAC1 ATP6V1E1
DHFR2 CDK7 BUB1 NIFK EXOSC2 INTS12 RNF168 TOR1AIP2 BRF2 DSCR4 MVK EXOSC3 SDAD1 SF3B2 UBE2D3 ELL CHMP3 POTEF KRTAP9-4 NUFIP1 GPN3 TGS1 SKA2 CLMP NUCLEOLIN
TAF1 THOC3 TAF5 GPS1 PCBP1 NOPCHAP1 PSMD13 WDR3 POLE2 MED17 SCD CFAP298 DNAJC17 HAUS6 NFYC MT1E ARHGEF33 ELOB ICE1 ELAC2 ABHD10 RWDD4 OGT NCAPH ERCC3
ALDH9A1 ENY2 ISG20L2 CHAF1A INTS4 CENPC AFG3L2 EIF4B EIF6 MCTS1 729574 THAP5 EIF2S1 SMG7 CCNYL1 DDX20 PMPCA PSG4 WARS1 ERVW-1 UPF2 UBA1 PES1 CELSR2 NAA15
DROSHA TFIP11 DGCR8 GTF3A PRPF3 BRMS1 NUP155 NRBP1 OSBP TIPIN MRPS28 MED4 PLA2G4B NAA10 RPS10 LCE5A YKT6 ATP6V1D KRTAP5-11 TIMELESS LUZP6 WDR82 IGF1R UQCRFS1 HUS1
SNAPC4 HMGA1 MTOR MED30 RPL38 KAT5 BUD13 NIP7 POLR1B EIF5 ALG2 SCFD1 USP17L5 ANAPC11 AURKA SAMM50 LSM11 FBXO42 SPDYE1 UTP18 KRTAP4-8 TUBB8 ERCC6-PGBD3 SNRNP25 NANP
RNPC3 GTF2H2 DDX46 HTATSF1 SKA3 ALOX5 CDC42 FNTA GNL1 GOSR2 CRCT1 RAD51C EXOSC4 BUD31 FBLIM1 TBCA TMEM92 XPO1 NXF2B ABCF1 SMG6 ATRIP TAF1A RLIM BCDIN3D
ATL2 STAG2 SAE1 ZNF141 ECT2 AK6 ATP5MC1 PPP1CB KCMF1 FARSA DNAJA3 TRAPPC1 LLPH CENPK RNF8 PSMD4 RPL28 TXN ATP6AP1 PGGT1B ECD ELOC LCE1F PSMG4 TRIM61
RBM8A TTC27 RIC1 CKS2 PRDX3 GNL2 ATP6V1F TMEM41B ARMC7 ZNF630 CPOX THOC5 ACTR3 CCNL1 UTP25 RPTOR RRP7A DDX23 KRTAP4-2 ZNF207 SUPV3L1 PMF1-BGLAP NDUFAF6 HYDIN HSPA5
DCTN2 DCTN5 PIK3CB NOL12 NPFFR2 FTSJ3 NUP43 CNOT1 SSU72 MCPH1 PSG11 DSN1 ZNG1C RRP9 PLRG1 IARS1 SEC16A KANSL3 SACM1L ATP6V0B TTF2 GOLGA6A KRTAP9-6 ESF1 SEC13
THOC1 TOP3A RAB18 TUBG1 BMS1 PRP4K ABT1 SRCAP MAPDA NDUFAF1 EP400 TAF1C POLR3C BAP1 DDX41 NACA RFC1 ISY1-RAB43 CHCHD3 PRR13 SRSF6 SSX4 SNAPC3 IPO13 ACTR2
POP1 BRAF POTEJ CPSF2 VPS18 EXOSC8 OPA1 WTAP CENPL PCID2 PAPOLA BCAP31 NRF1 TOMM22 NAA20 XRCC4 DDX10 ZNF382 MCM10 AP3M1 MRTO4 TAF6 EIF5B TNPO3 H3C13
MMP8 NIPBL RPAP3 THOC7 RPL36AL PDS5A SMAGP YAE1 URB2 ALDOC GTF2A2 CCNH PELP1 INTS1 TINF2 RPL27 ANGPTL5 GJA1 CDH2 GPKOW PFDN6 MRGBP HNRNPA1 PDCD5 POTEM
PCNA LTO1 RPE DYDC1 PPIL4 NDUFB9 RBM28 PTTG1 UBE2M NLE1 MTREX ARPC3 DNM2 TARDBP BTBD8 TPR DHX38 RCC1 TSLIG1 ZNF236 ARHGAP11A DIMT1 SETD1A NCAPD3 SRP68
PPP1R2 C17orf75 SNRNP27 FIP1L1 DR1 NDUFAB1 TANGO6 MT1B MAD2L2 ARMC1 GTF2IRD2 ZNF468 LTV1 SRPK1 POM121C RBM42 NT5C1B-RDH14 USP12 GEMIN2 WDR46 EIF2B3 COX20 TUBGCP4 ZNHIT6 TRAPPC5
LAMTOR3 VRK1 PIM1 CIAO2B ELOF1 MRPL41 NDC1 ACTR6 LARP1B CMC1 SRRM1 DDX5 ADCK2 ETF1 PARL EXOC1 GTF3C1 UQCRH COX17 H3-4 SRFBP1 MIS18BP1 PDRG1 BPTF GLE1
PLAC9 ACTR8 TMEM258 RPN2 MDM2 TUBGCP6 GEMIN5 MIX23 PSMD7 MRPS5 NOM1 FAM168A H2BC8 INTS5 FCGR1A SNAPC2 MYRF ZMAT2 TOMM40 NOL7 SDHC DYNLL1 LAMTOR2 SURF4 PREB
NUP160 HSPB7 ATP7A CDC26 FOXM1 BRCA2 PCF11 TCERG1 RNPS1 LCE1A EPG5 ATP5F1D RTCB MYL12A ZC3H18 PNO1 RPAP2 DDX49 GTF2F2 GTF2H1 POP4 RPL26L1 RAD54B PDGFC USP1
LSM6 FAM32A E2F1 TIMM13 TBCD NUP58 PITPNC1 RHOXF2B RBM10 STIP1 RAB1B AK9 GGTLC2 CCNB1 PDCL2 SMG1 MBTPS2 PDE7A TAF5L NUP62 PIGC TMEM69 EXOSC1 COPS4 NCKAP5L
NUP214 XCL1 TCEAL7 RPP14 SLF1 TAF10 PTMA MRPS35 TM9SF3 CAB39 KRTAP4-6 EWSR1 MBTPS1 KRTAP10-4 RHOC ITM2B BTF3 CDADC1 PA2G4 ELOVL4 BOP1 SVIP PNPT1 BZW1 WDR18
TFDP1 ACTR1A UBE2N LDHA GAK BRD4 CD96 RUMY4 TAF1B PPP4C WAPL RASGRP2 IPO9 DNAJB11 PPP2R1A DHFR PTPN11 ACTG1 VCY RRAGC MZT2A DPH3 METTL14 IARS2 LIMS3
NCAPD2 ARFGEF1 NUP153 ZNF561-AS1 UBC DRD5 ZCWPW2 RBMX FPGT BCAS2 LSM12 RCC1L UQCR11 AMY1B CIAPIN1 DMXL1 AGR3 BACC1 KRTAP5-1 MED18 ANKRD42 GM2A SLC35B1 BAZ1A HSPE1
YWHAZ NHP2 RARS1 RB1CC1 YY1 PSAT1 SVBP IFRD1 HOXC5 PPP1R10 ACSL5 RPP30 PCBP2 ATP5PO SLC25A5 ATP5PB AGAP6 CHD4 CCAR1 KCNJ9 GZF1 C8orf44 VDAC2 BLOC1S6 HAUS2
FEN1 ARRDC4 PRG4 NPHP3 HRK PFDN2 EGR2 ARSK EIF1AY EFNA3 KIAA1143 KRR1 MRPS18A LAMTOR5 DONSON SLBP MAT2A PRMT9 IPO7 CEP192 GPR34 PSMD8 TEAD1 MRPL27 ZNF705G
HUWE1 C1GALT1 USP10 SNAPIN ZNF20 CDCA3 DUSP12 UXT KMT5B EIF3C NSMCE2 METTL16 AKR7A3 INTS3 ARID1A HSPD1 COX6A1 MRPL35 DNAJA1 RAMAC INO80 ZNHIT2 HID1 SPRYD4 POLR3H
TAF1D ANP32B SMS BRI3BP ARMC10 MTNR1B DCTN6 AKAP3 GOLT1B ADAM10 PRB4 BRWD1 WBP11 GABPA PSIP1 ARFRP1 PABIR1 SRF CLTC BUB1B LYPLA1 NDUFAF4 NOP53 PPIAL4G CERS5
PDCL3 HSBP1 DAP3 PPA1 FAM120A NOLC1 PRXL2A MCM3 SP3 NDUFB1 HSCB ADSS2 AZGP1 RAB1A AOAH DCTN3 ORC3 AK2 TPI1 SNAPC1 HPS5 PPP2R5B MAP2K1 RPL37 PPP1R11
POLR2M NASP DEFB128 ORMDL2 CPSF6 HNRNPD LACC1 MICU2 ARGLU1 SREK1 IWS1 SUMO2 HYOU1 TSC22D2 ZZZ3 ZBTB2 SYMPK DDX6 FKBP14 RAB2A NDUFS5 EIF4G2 TTI2 POLE3 ZNF492
XRN2 RPF1 TSEN2 FOSL1 SRP9 ZNF593 ATP5MF ACAT1 FRYL PSMG3 ERGIC2 H1-10 NOTCH2NLA SLC12A1 ZCCHC9 SMARCA5 SCAF11 WDHD1 H2AJ CASTOR3P CSNK2B PLG ARHGEF38 KRTAP5-3 PDPK1
GUK1 ABCA1 ARL15 ZBTB35 SUDS3 ARHGEF2 TAF12 RABGGTA RMP24 ATP6V1H NUP35 ANKRD7 SPTLC2 POLR2D PROCA1 CCDC59 GTF3C4 ATAD1 MMS19 GNB1L LMAN2L PTTG2 IMP4 MFN2 HPR
DDX24 CEBPZ MRPL45 H2BC6 NME1 H2AC12 CHCHD7 DDX11 SMG5 UBE2L3 UTP3 BANP ATAD5 SMC5 BRI3 DDX19A EXOSC6 TIMM10 PSG5 CIMIP1 ACER1 ATP6AP1L GLRX5 ATXN10 CCDC90B
PDE6H OTOP1 ADH5 AFG2B PER3 RAD51 ADAM21 CTNNB1 OSGEP WDR7 USP36 PHYHIPL CCT4 HBS1L MAST2 CREBRF YPEL5 TAF2 PGK1 GLTP HOATZ RBM19 ZPR1 MOB4 IQCJ-SCHIP1
IFNAR1 KATNB1 UBE2NL LGI1 ZBTB11 MFN1 RARS2 TFB2M BCCIP PRKAG1 AP3S1 TBK1 GTF3C2 GTF2A1 GET3 STIL SSB GRM2 HSP90AB1 RPN1 RMP64 SCG5 CENPI USP7 NRBF2
CCDC107 CCDC86 UBE2D2 MED12 METTL17 ALG1 MED10 PSRC1 MIA2 GAR1 HNRNPA1L2 BICD2 DHRS13 IL3 HAUS8 UBE2C HAPLN2 DNAJC19 FCRL6 FAAP24 C1D GLIPR1L2 TP53RK ARHGAP19 ZNF441
AKR1B15

Cells: AM-38 (Glioblastoma Cell Line)
Setup: Timecourse, 14 Days
Phenotype: cell proliferation
